# MVD

Organism: Homo sapiens
Source: CM4AI KOLF21J CRISPRi Gene Perturbation Atlas, Harmonizome

Up-regulated genes (266):
C7, RAB4A, SPINK13, SERPIND1, SOAT2, RPL10A, DSG3, SLC25A45, RPL12, PMP2, RBP4, RPL15, ADAM2, TMEM171, C19orf85, IQCB1, FGF16, NUP37, TAFA4, BARHL1, C1GALT1C1L, GBA3, ATP13A5, FAM90A26, STAT2,
TSGA13, FRMPD1, FDFT1, MTG2, HRCT1, SIAH3, KCNK9, CDAN1, LRRC15, LOC124906010, PEX10, ANXA8, FBXO46, KCND3, OXER1, HBZ, RBM48, GALNT9, SCN11A, RAX, TUBA1A, FAM131C, PLEKHN1, SEMA6D, PPIL2,
TMSB4X, ZNF648, RGS3, OR6A2, EXOC3L4, LCT, SIGLEC7, MBOAT4, CFAP206, CD8B, ICAM4, MUC6, ANKRD62, RGS22, MT2A, R3HDML, SPP1, RPL9, SRBD1, HACD3, RPS6, IPO5, ZNF723, C10orf105, NIPBL,
TMEM276-ZFTRAF1, ZNF830, RAB23, SPACA1, TAS2R1, DYNC1I2, RPL23A, RASL10B, POU3F2, ZNF846, CFAP107, IGFBP4, PDC, PCDHB1, CCDC170, PRIM1, FAM221B, GOSR2, MYH7B, REPS1, CELF3, SLC22A25, P2RX1, IRF2BPL, ASCC3,
ADGRG6, CD69, SERTAD2, C1QL2, MMP13, DRICH1, FOXN4, ANO4, KLF1, AQP7, SERTM1, PTPRM, KCNN4, ARAP3, CYP2C19, ESAM, CDH26, C19orf67, ACADL, DCDC1, COL11A2, SHE, CXCL2, LRTM3, DRD2,
FAM240C, MSMO1, ZNF396, CIITA, GNRH1, KIAA1217, RPS3, PSG3, PGA5, EFCC1, RPL35A, DLK2, PPP2R3B, GSTM5, CRB1, LSM4, EDN3, OR52E5, TUBA8, GPR26, CIMIP6, HMGCS1, PTK6, PPP1R42, BDKRB1,
AHSG, TPPP3, GRP, IRX1, INSM1, MZB1, CCZ1B, IL1A, ACAT2, SQLE, HBEGF, TDRD9, LSMEM1, IRX5, TBC1D26, CHRNB3, TMPRSS12, SCN10A, DAB2, SLC25A41, GAS2L2, GIMAP4, TEX46, AMN, C9orf50,
SLC5A7, HTR4, C8orf90, SEC14L3, CYP2W1, ADAM29, ANKK1, LRRC73, PDZD2, MAB21L2, PCDHGB1, EGFL7, TRIAP1, TREX2, FITM1, CLK2, ZFHX2, UBL5, SPINK14, NEDD4, TRIM16, SCNN1G, RNF133, ANKRD33, CCDC169,
CCDC154, CCDC27, AKR7A3, FAM3D, CORIN, SVOP, ZNF132, ELF4, OXGR1, OAS3, ICAM2, LONP2, TGFB3, DMRTB1, ATOH1, CLIP4, EVPL, TLE6, SYVN1, LRRC71, MED30, RAI2, CYP3A4, RAB11FIP3, DEFB109B,
LY96, LRRN4CL, SLC38A3, HORMAD1, DISP3, PRUNE2, ITGAL, FAM120AOS, ZNF85, HTR2A, SCD, SFTPB, CHRM1, WDR93, SOX30, MMP28, TMEM235, OR2T8, CHAD, SIX6, FREM2, HPR, PRR22, CPHXL, ZBTB43,
CLEC4C, NKAIN1, CD6, CEP295NL, EED, CXCR2, PRDM5, TMED4, STING1, SKIL, FAIM2, RDH14, ART1, TPM1, ZNF543, PLGLB1
